Organism: Homo sapiens
Source: Enrichr library Proteomics Drug Atlas 2023
Set type: proteins whose abundance changes after treatment with a compound
Resource: https://www.nature.com/articles/s41587-022-01539-0

Up-regulated or higher (143):
- ABHD4 (abhydrolase domain containing 4, N-acyl phospholipase B)
- AHI1 (Abelson helper integration site 1)
- ALK (ALK receptor tyrosine kinase)
- ANKRD26 (ankyrin repeat domain 26)
- BCAP29 (B cell receptor associated protein 29)
- BORA (BORA aurora kinase A activator)
- BRI3BP (BRI3 binding protein)
- CACYBP (calcyclin binding protein)
- CALU (calumenin)
- CAV1 (caveolin 1)
- CC2D2A (coiled-coil and C2 domain containing 2A)
- CCDC138 (coiled-coil domain containing 138)
- CCDC14 (coiled-coil domain containing 14)
- CCDC170 (coiled-coil domain containing 170)
- CCNA2 (cyclin A2)
- CCNDBP1 (cyclin D1 binding protein 1)
- CCNQ (cyclin Q)
- CD22 (CD22 molecule)
- CDX2 (caudal type homeobox 2)
- CELSR1 (cadherin EGF LAG seven-pass G-type receptor 1)
- CHRNA5 (cholinergic receptor nicotinic alpha 5 subunit)
- CLCN5 (Cl-/H+ antiporter 5)
- CLTA (clathrin light chain A)
- CNTLN (centlein)
- COA6 (cytochrome c oxidase assembly factor 6)
- COPZ1 (coat protein complex I subunit zeta 1)
- CRY2 (cryptochrome circadian regulator 2)
- CYP4V2 (cytochrome P450 family 4 subfamily V member 2)
- DALRD3 (DALR anticodon binding domain containing 3)
- DDN (dendrin)
- DPY19L2 (dpy-19 like 2)
- DTWD2 (DTW motif tRNA-uridine aminocarboxypropyltransferase 2)
- EPHB3 (EPH receptor B3)
- EYS (EGF-like photoreceptor maintenance factor)
- FBXO10 (F-box protein 10)
- FBXW7 (F-box and WD repeat domain containing 7)
- FGB (fibrinogen beta chain)
- FN1 (fibronectin 1)
- GAB1 (GRB2 associated binding protein 1)
- GALNT14 (polypeptide N-acetylgalactosaminyltransferase 14)
- GJB3 (gap junction protein beta 3)
- GPR179 (G protein-coupled receptor 179)
- GREB1 (growth regulating estrogen receptor binding 1)
- GUK1 (guanylate kinase 1)
- HHEX (hematopoietically expressed homeobox)
- HINFP (histone H4 transcription factor)
- HOXA7 (homeobox A7)
- HYAL2 (hyaluronidase 2)
- IFITM3 (interferon induced transmembrane protein 3)
- IGFBP3 (insulin like growth factor binding protein 3)
- ITGB1BP1 (integrin subunit beta 1 binding protein 1)
- JMJD8 (jumonji domain containing 8)
- JOSD1 (Josephin domain containing 1)
- KCTD6 (potassium channel tetramerization domain containing 6)
- KITLG (KIT ligand)
- LAGE3 (L antigen family member 3)
- LCOR (ligand dependent nuclear receptor corepressor)
- LMBR1 (limb development membrane protein 1)
- LMO4 (LIM domain only 4)
- LNX2 (ligand of numb-protein X 2)
- LRRC28 (leucine rich repeat containing 28)
- LRRC49 (leucine rich repeat containing 49)
- MAP3K5 (mitogen-activated protein kinase kinase kinase 5)
- MAZ (MYC associated zinc finger protein)
- METTL22 (methyltransferase 22, Kin17 lysine)
- MEX3A (mex-3 RNA binding family member A)
- MICOS10 (mitochondrial contact site and cristae organizing system subunit 10)
- MKRN3 (makorin ring finger protein 3)
- MORC4 (MORC family CW-type zinc finger 4)
- MOSPD3 (motile sperm domain containing 3)
- MRPS24 (mitochondrial ribosomal protein S24)
- MSLN (mesothelin)
- MTCH2 (mitochondrial carrier 2)
- MTSS2 (MTSS I-BAR domain containing 2)
- NADK (NAD kinase)
- NEK2 (NIMA related kinase 2)
- NOL7 (nucleolar protein 7)
- NR1D2 (nuclear receptor subfamily 1 group D member 2)
- PCLO (piccolo presynaptic cytomatrix protein)
- PET100 (PET100 cytochrome c oxidase chaperone)
- PEX7 (peroxisomal biogenesis factor 7)
- PFN2 (profilin 2)
- PIAS4 (protein inhibitor of activated STAT 4)
- PIN1 (peptidylprolyl cis/trans isomerase, NIMA-interacting 1)
- PLA2G6 (phospholipase A2 group VI)
- PLEKHG2 (pleckstrin homology and RhoGEF domain containing G2)
- POLR1C (RNA polymerase I and III subunit C)
- PPFIBP1 (PPFIB scaffold protein 1)
- PPP1R14C (protein phosphatase 1 regulatory inhibitor subunit 14C)
- PRMT8 (protein arginine methyltransferase 8)
- PRR36 (proline rich 36)
- RAB5IF (RAB5 interacting factor)
- RABGGTB (Rab geranylgeranyltransferase subunit beta)
- RABL2A (RAB, member of RAS oncogene family like 2A)
- RARG (retinoic acid receptor gamma)
- RBM20 (RNA binding motif protein 20)
- RBPJL (recombination signal binding protein for immunoglobulin kappa J region like)
- RER1 (retention in endoplasmic reticulum sorting receptor 1)
- RFWD3 (ring finger and WD repeat domain 3)
- RITA1 (RBPJ interacting and tubulin associated 1)
- RMND5B (required for meiotic nuclear division 5 homolog B)
- RNF111 (ring finger protein 111)
- RPL21 (ribosomal protein L21)
- RPS19BP1 (ribosomal protein S19 binding protein 1)
- RWDD2B (RWD domain containing 2B)
- SDF2L1 (stromal cell derived factor 2 like 1)
- SELENBP1 (selenium binding protein 1)
- SEMA6B (semaphorin 6B)
- SET (SET nuclear proto-oncogene)
- SHPRH (SNF2 histone linker PHD RING helicase)
- SLBP (stem-loop histone mRNA binding protein)
- SLC38A7 (solute carrier family 38 member 7)
- SLC43A3 (solute carrier family 43 member 3)
- SLC4A3 (solute carrier family 4 member 3)
- SLC7A11 (solute carrier family 7 member 11)
- SMARCE1 (SWI/SNF related BAF chromatin remodeling complex subunit E1)
- SP4 (Sp4 transcription factor)
- SPTB (spectrin beta, erythrocytic)
- SSU72 (SSU72 homolog, RNA polymerase II CTD phosphatase)
- TFAP4 (transcription factor AP-4)
- TFR2 (transferrin receptor 2)
- TMEM11 (transmembrane protein 11)
- TMEM192 (transmembrane protein 192)
- TMEM208 (transmembrane protein 208)
- TMX4 (thioredoxin related transmembrane protein 4)
- TRIB3 (tribbles pseudokinase 3)
- TSPAN5 (tetraspanin 5)
- TYW2 (tRNA wybutosine-synthesizing protein 2)
- UBXN2A (UBX domain protein 2A)
- VAPA (VAMP associated protein A)
- VCPKMT (valosin containing protein lysine methyltransferase)
- WDR43 (WD repeat domain 43)
- ZBED2 (zinc finger BED-type containing 2)
- ZC3HAV1L (ZC3HAV1 like)
- ZNF146 (zinc finger protein 146)
- ZNF227 (zinc finger protein 227)
- ZNF275 (zinc finger protein 275)
- ZNF3 (zinc finger protein 3)
- ZNF714 (zinc finger protein 714)
- ZNF724 (zinc finger protein 724)
- ZNF749 (zinc finger protein 749)
- ZNF823 (zinc finger protein 823)
- ZRANB1 (zinc finger RANBP2-type containing 1)

Down-regulated or lower (147):
AHCYL2, ARHGEF4, ARID5B, ARNT2, ATF6B, AZGP1, BAIAP3, BDNF, BID, CA8, CCAR2, CCDC15, CD47, CDA, CDC26, CDKN1C, CDPF1, CETN1, CIAO2B, CKM, CNST, CTDNEP1, CUX2, CYBA, DBI,
DDAH2, DNAH6, DNAJC1, DNAL4, DOCK4, DPYSL2, EID2, EPHX4, ESAM, F2R, FAM193A, FBXW8, FDFT1, FHIT, FSIP2, FTH1, FUNDC1, GCH1, GLRX, GON7, GPATCH3, GPHRA, HAPLN3, HEXIM2, HMBOX1,
HMGCS1, IER5L, IGFBP5, IMPA2, JPT1, KALRN, KCTD21, KLC1, KLHDC10, KMT2B, LMCD1, MARCKS, MCL1, MCOLN2, MED10, METTL26, MICB, MID1IP1, MIEN1, MIGA2, MLLT6, MLXIPL, MSX1, MYH11, NBPF20,
NDEL1, NDUFAB1, NEB, NEIL3, NHLRC3, NRBP2, NRXN3, NUDT8, OASL, ORMDL1, PABPN1, PECR, PEX19, PHYKPL, PKHD1, PKLR, PKM, PLGRKT, POC1B, POLR2M, PRR3, PRRG1, PSEN1, PSMB9, PTTG1IP,
PUM2, PXYLP1, RBM48, RHOQ, RND3, RNF181, RNF185, RP9, S100A11, SAT2, SCLT1, SDHAF4, SERPING1, SF3B4, SFXN5, SLC25A26, SLC38A12, SLC66A2, SMARCD3, SNRPF, SOX12, SPAG17, SPATA2, SPATA33, SRD5A3,
TAPT1, TJAP1, TMEM135, TPM4, TRIM2, TRIM29, TSPAN3, TSPAN6, TUBAL3, TUFT1, TXNDC16, UBAP1, UBE2L6, UPF3A, UPRT, ZBED8L, ZBTB38, ZC3H10, ZFP37, ZFYVE19, ZNF304, ZNF408

Gene list: CHEMBL1643306
